Gene set: WDR13
Species: Homo sapiens
Database: Harmonizome dataset CM4AI KOLF21J CRISPRi Gene Perturbation Atlas
Description: WD repeat domain 13. This gene encodes a member of the WD repeat protein family. WD repeats are minimally conserved regions of approximately 40 amino acids typically bracketed by Gly-His and Trp-Asp (GH-WD), which may facilitate formation of heterotrimeric or multiprotein complexes. Members of this family are involved in a variety of cellular processes, including cell cycle progression, signal transduction, apoptosis, and gene regulation. This gene is widely expressed in various tissues. Multiple alternatively spliced transcript variants have been described for this gene. [provided by RefSeq, Oct 2009] (NCBI Entrez Gene Database, 64743)
Set type: gene perturbation
Association: gene-gene perturbation associations by differential expression of gene A following perturbation of gene B
Measurement: gene expression by RNA-seq

Increased expression (236):
IZUMO1, CHRND, GPR162, SLC26A3, SCN2B, SERPINA11, EGFL6, NANOS3, TNFRSF6B, ZEB2, CRB2, PDIA4, NPAP1, SLC5A7, FGF21, CD300E, FAM153A, P2RY6, NRN1, AKAP3, PIGZ, TPBGL, COX4I2, STKLD1, CD274,
ZNF740, UGT1A8, SERPINE3, ARRDC5, UBA7, MEIKIN, C8orf74, NUDT18, LGR6, COL15A1, LRRC66, MUC21, NAA11, LBX2, NLRP10, TDRD9, CXCL2, HORMAD2, DDN, APLN, TMEM100, KCNJ9, EPHX4, NFAM1, ORAI3,
SNX3, GPR20, TRIM74, ATP1A4, LIPJ, RPS21-DT, FMO2, FOXN4, SMLR1, SLC2A2, MUSTN1, ANO3, MYPN, PPP2R2B, C10orf53, SMTNL1, TBX10, TMIGD1, DUSP9, DUSP8, H2BC8, OR52P1, STPG3, DEFB131B, TERB1,
DUSP29, CFAP157, CARMIL3, ODAD1, ARX, OTOA, ABCA8, PRDM7, NPNT, ANXA10, C3orf80, SPATA31H1, DAO, CCR6, NXPE4, TEX101, CFAP99, PCDHB12, RAB44, PRKCB, IL5, TPTE, RNF183, CNTN5, DLK1,
PCDHGC3, GDF5, GDF6, SAMD11, CLDN22, SLC12A3, C1QTNF1, PRRT4, ACOT1, CCDC158, CLRN2, CXCR2, KRT222, TIGD3, C2orf66, BRWD1, SPATA4, CPA2, HTR1E, ERCC8, ETNPPL, C11orf91, BTNL2, CCDC154, FNDC1,
TMEM132D, PLSCR2, ABCG2, SHOX2, TUBA8, CDC20B, CST1, GPR12, FIBIN, TTC9B, ABLIM3, RIN1, ESPNL, ADAM18, CLEC18B, NKAIN1, MB, GJC2, OR52N5, UPK1A, NAT1, HSD11B1, AOAH, SHISA8, LMOD3,
BCO1, TEKT2, KLK11, COL6A5, FBXL22, LSMEM1, PRH2, IDI2, SIDT1, OVCH1, PPP1R3G, PADI2, SLX1A, TMPRSS13, TMPRSS12, ALLC, ANKRD2, SNTN, PPY, TMEM88, NLRP9, TMEM52B, SPTB, MYL7, ITIH4,
ABCA4, PRDM1, CYP4A22, FGF7, ALDH1A2, PITX2, RNF222, NUTM2D, ACTR3C, PTGDR, TMIGD3, DES, NPIPB15, PYHIN1, BOLL, BMX, ALAS2, ZNF366, PCDHGB5, PCDHGB1, SPTBN5, CBFA2T3, MAPK11, PSTPIP2, ZNF736,
ALS2CL, ZC3H12C, CTU2, PLN, CPAP, MAP6D1, MYBBP1A, SHROOM2, FAM194C, CFAP126, C19orf18, SNAP23, MAF, STEEP1, TMEM114, KCTD21, CUL1, CPN1, MYEF2, ALDH1L1, TOX3, MCM2, WDR77, LAYN, ZNF782,
CHM, STARD8, COMMD3, WIPF1, SNAPC4, RRAS2, MXRA5, SUGP2, SH3BGRL2, MAPKAPK5, C14orf119

Decreased expression (99):
CD79B FBXO9 RASD2 CACNB3 HYPK MDH1B SP6 TNFSF4 MAST3 SET ZNF396 TRMT10B TXK KCNK13 ABCA9 MUSK LEKR1 CATSPERT CDKN2A CNGA4 FAM167B AP5S1 PDIA6 ATXN7L2 PLXDC1
RASA4B DRICH1 RNF166 TAB3 CACNA1F PYGM PCSK9 ZNF546 NRIP1 TEDC1 TNFSF12 SYAP1 LIME1 CCDC163 GDPD5 PRPH2 NYX DRC11 TRPC5 TMPRSS4 SCN3B YAF2 ZNF211 SLC7A3 CCL25
FMO3 ANKRD65 GPR39 STAU1 PIDD1 IARS2 SDC2 RCHY1 GSTP1 PGAM5 ERICH5 H3C10 GOT2 ZBTB43 CD81 SDHD RMP64 HADH SP2 DUOX1 LATS2 DNER BBC3 CEP192 CD24
MIER1 CNOT7 EPOR RBFA IVNS1ABP ZNF554 NUCLEOLIN TPT1 CIAO2A EEF1D FCF1 SF3B5 DEK DKKL1 NINJ2 HINT3 SNCB PRKAG2 MPHOSPH10 MRPL22 THSD7A STXBP4 TPGS1 FAU
